Az1366 Tankyrase Limits Persistence GSE80802 2
Homo sapiens, Enrichr library RNAseq Automatic GEO Signatures Human

Study: GSE80802
Set type: genes differentially expressed between conditions of a GEO RNA-seq study

Up-regulated or higher (250):
ABAT, CCN2, TNFRSF9, C1QTNF6, STAT5A, CTHRC1, TPCN1, FBP1, HLA-F, RP5-1187M17.10, SOX4, ASAP3, TPM1, PLAAT4, SHC2, FXYD3, SAMD11, PIGR, BBC3, ALPP, SQSTM1, STAT2, KRT16, CLSTN3, B3GALT4,
TP53INP2, PRSS23, PLD2, CBLB, VAT1, VTCN1, GPRC5A, ZFYVE1, LOX, B2M, HPGD, ZBED2, RAB15, MUC20, MXD4, LTB, TRIM16L, REPS2, STK38L, GLIPR2, LRRN1, CALCOCO1, MAP2, AOPEP, ALDH3B1,
SRI, MFAP2, NATD1, ING4, UBD, TM7SF2, TRAM1, ITGB6, CD24, HBP1, PGCKA1, GCNT1, TGFB2, AJUBA, GADD45A, CLDN1, NYNRIN, HTATIP2, LGALS9, SACK1E, NINJ1, NEBL, UCP2, MB, HLA-E,
C1RL, MAB21L4, SAMD12, ABHD4, GBP2, COXFA4L3, GLP2R, PIK3IP1, DENND2B, SELENBP1, NKAIN4, GBP1, RNF187, TMPRSS2, YPEL3, HEG1, SLC34A2, SPINK1, IFNAR2, DCLK1, GSTM4, KCNS3, FADS3, JDP2, PNRC1,
NEDD9, IDO1, RHBDL2, LACTB2, RAB11FIP1, LITAF, PDGFB, FBXO32, TUBA1A, MMP7, YPEL2, SLC9A9, PGRMC2, ID3, RAB11FIP4, CTSH, PDZK1IP1, TMC4, ALDH3A1, NXN, ALOX5, MAF, TRANK1, MAGED1, BMF,
PLA2G4C, ARNT2, WIPI1, KLHDC2, TFPI2, TMOD1, SYNGR3, ORMDL3, BTN3A3, TRAFD1, PBXIP1, BST2, PSMB10, NREP, PDE5A, SOD2, DEPP1, ALDH1B1, PBX1, DUSP1, SECTM1, PGBD5, ST6GAL1, SYT15, RASGRP1,
GLUL, SYNPO, NIPAL4, GPRC5B, OLFML2A, GSDMB, SLC29A3, CCL2, CXCL11, DAB2IP, SLC16A12, SRD5A3, PTGES, OPN3, APOBEC3B, IL10RB, LIPH, TMPRSS13, TACSTD2, NEURL1B, CXCL16, ZSCAN31, SPARC, LFNG, PLD1,
CLTRN, SLC60A1, CXXC5, NCOA7, GFPT2, TAP1, ATOH8, GPRIN2, KLHL24, OPTN, TNFAIP2, MRAS, MIMS2, PSG3, IFITM1, PDCD4, IGFBP3, PSG5, STEAP4, IRF6, ERP27, SMIM14, TNFRSF19, GABARAPL1, DIO2,
UBE2L6, PRSS8, CACNG4, TRIM16, TRIM21, PLEKHA6, SAT1, PELI2, ASS1, SCD5, MYH14, RNF144B, APOL3, VWA5A, POU2F3, TTYH3, ST6GALNAC2, TSPAN2, ATP9A, MR1, ANXA8, GALM, SLC27A2, LYPD1, LRG1,
NFKBIA, LOXL4, AGT, LBH, P3H2, CD47, RTP4, ANXA8L1, CTSO, RASD2, CACFD1, AR, ICAM1, ELF3, STAP2, FBLIM1, BDH2, YPEL5, ITM2B, TRIM29, HDAC5, TYMP, C1orf198, MARCKSL1, PLXDC2

Down-regulated or lower (250):
ABCE1, ACOX2, ADAMTS1, AEN, AGPAT5, ANO1, ANTXR2, APCDD1L, AREG, ARID3B, ARL4C, ARSJ, ATAD3A, ATAD3B, AURKA, BCAR3, BMPER, BNIP3, BOP1, BRI3BP, BRIX1, BYSL, BZW1, CCDC86, CCND1,
CCNF, CD274, CDC20, CDC25A, CDC6, CDCA5, CDCA7L, CDCA8, CDCP1, CDH11, CELF2, CEP128, CH507-9B2.5, CLMP, CLUH, COL13A1, CTNNAL1, CTPS1, DCBLD2, DDIAS, DDX10, DDX21, DHX37, DKC1, DNAJA3,
DPP9, DSCC1, DTL, DUSP4, DUSP5, DUSP6, DUSP7, DVL1, E2F4, E2F7, EEF2KMT, EIF4G1, ENTPD6, ENTR1, EPHA2, ERRFI1, ETV1, ETV5, F2RL1, F3, FAM86DP, FARSB, FASN, FBXO28, FBXO45,
FERMT1, FGF5, FGFBP1, FHL1, FIGNL1, FLNB, FLNC, FOSL1, FOXM1, FST, G0S2, GEMIN5, GINS1, GNPNAT1, GPAT3, HAS3, HEATR1, HGH1, HK2, HMGA2, HS3ST1, HSPD1, IDH3A, IFNWP19, IL33R,
IPO5, IRS1, ITGA3, ITGA6, ITGB5, JAG1, KCNMA1, KIAA1549L, KIF2C, KIFC1, KNSTRN, LAD1, LAMB3, LARP1, LDLR, LIPG, LMNB2, LPAR1, LPCAT1, LRP8, LRRC8C, LYAR, MAK16, MAMLD1, MCFD2,
MCM10, MGAT5, MPRIP, MRM2, MRTO4, MYBBP1A, MYH15, NAT10, NAV3, NCAPD3, NCAPH, NDC1, NDRG1, NETO2, NIP7, NOL6, NOLC1, NOP2, NOP56, NR1D1, NRP1, NT5E, NUP155, NUP188, NUP205,
ODC1, OGFOD1, ORC1, OSBP2, OTUB2, PADI1, PADI2, PAICS, PALM2AKAP2, PDCD11, PHKA1, PHLDA1, PLK1, PNP, POLR1B, POLR1E, POLR1G, POLR3A, POLR3E, PPAT, PRPF3, PRPF4, PSMD12, PSMD2, RAB3B,
RCL1, RFC3, RPF2, RRP12, RRP15, RSL1D1, RUVBL1, SACK1A, SAPCD2, SEMA3A, SH2D5, SH3KBP1, SHCBP1, SKA3, SLC20A1, SLC25A32, SLC45A3, SLC67A1, SMTN, SMURF2, SPDEF, SPRED1, SPRED2, SPRY2, SRRM2,
SSRP1, ST3GAL1, STAMBPL1, STC1, STIP1, STK39, SYNE3, TACC3, TCF19, TCHP, TCOF1, TFDP1, TFRC, THOP1, TMCC3, TMEM154, TMEM156, TMEM200A, TNC, TNFRSF10A, TNFRSF10D, TNIK, TNS4, TOMM40, TRERF1,
TRIP13, TRMT6, TSR1, UAP1, UBASH3B, UBR7, UHRF1, UPP1, URB2, UTP4, VARS1, VCAN, VEGFA, VEGFC, WDHD1, WDR12, WDR3, WDR36, WDR4, WDR43, WDR62, WSCD1, WWTR1, XPO6, ZNF185
